# Pemetrexed

Organism: Homo sapiens
Source: Enrichr library LINCS L1000 Chem Pert Consensus Sigs
Set type: genes differentially expressed after treatment with a drug or compound
Resource: https://maayanlab.cloud/sigcom-lincs/#/Download

Up-regulated or higher (248):
AREG, GINS1, GPC3, ZC3H4, SFPQ, FGF1, ITSN1, KPNB1, RAD51, UBE2C, LY6D, GATAD2A, NAV3, KCTD12, EIF5A, CNP, RRM1, PLS3, BAG5, DUSP7, ITGB4, TIPIN, SUV39H1, SHCBP1, DPYSL3,
SFN, OAS3, RFC2, CCNF, MYH10, ANXA1, EMP2, CAV1, LAMC2, PTP4A3, TPX2, BRCA1, HSPA2, MAP7D1, GSDME, CCNB1, FERMT2, MAB21L1, CCNE2, TUBB4B, TUBB, ZBED2, TMPO, SMURF2, CAV2,
ADAM19, LYPD1, CDC7, GLDC, CTNNAL1, TIMP3, SPRR2B, SPATA20, CDK1, PPP2R1B, USP11, TACSTD2, HOPX, ZEB1, HPGD, IFI27, MCM4, AGT, NACC2, PDLIM2, TSLIG3A, CCNA2, ZNF264, SLC20A1, CTPS1,
MELK, ELN, DTL, KRT18, CTNNB1, TUBB3, RGS5, PCBP4, ASF1B, TUBB6, CCND3, MSLN, CDCA4, TNFRSF12A, RFC3, BEX1, SPRR3, CDR2L, EXOSC9, MSH6, OAS1, FGFR3, SAMD4A, SERPINE1, TUBG1,
LGALS3BP, IFIT3, GPRC5A, NUP93, COL6A1, TM4SF1, ZIC1, SPINK1, CDK2, CDC20, KRT23, GMPS, TRIM29, BIRC5, TP53I3, ATP8B1, SORBS3, DONSON, KRT14, DLC1, PTGS2, IFI6, JPT1, BLM, PXDC1,
SNX11, OXTR, C2CD5, IFIT1, IRF7, RELN, HNRNPL, GRWD1, SPARC, CAVIN1, UBR7, DKK1, TOP2A, ARHGDIB, SPINK2, MYBL1, HLTF, ZBTB20, ELK3, CLIC3, C4BPA, ID4, IGFBP6, NR2F1, FEZ2,
PDGFA, RSAD2, ZYX, FILIP1L, TICAM1, TAOK1, CES1, SLC26A2, SPRR1A, MXRA8, ZNF512B, LOXL1, ZWINT, NUP62, CDC45, DHFR, TUBB2A, PPP2R5E, AQP1, LIG1, HIP1, ZFP36L2, HNRNPD, F2R, AQP3,
RFWD3, GINS2, SPOP, RGS4, NEDD9, ATP5F1D, FEN1, TRIP13, EIF2S3, VRK1, AMOTL2, THBS1, RASA1, SPRR1B, SKP2, PSMD2, SAP30BP, MX2, WEE1, NPTX1, ATAD2, RHOC, KPNA2, CX3CR1, ASPN,
KLK10, FANCI, PDLIM1, NRN1, MCM5, PLCB3, SDC1, FAS, PRKD3, CDC42SE1, WDR43, MX1, NAT1, AFP, CDH2, ARPC5L, TRIM22, SPTAN1, RRM2, LMNA, LPL, MICAL2, COPZ2, LTBP2, MAMLD1,
F3, MYBL2, IFIT5, TYRP1, ITGA8, CRIM1, SDC4, CEBPA, NUP50, DNAJC9, ADIRF, TFEB, TSC22D2, ZBTB16, AXL, NUP85, SEMA5A, KRT13, CDC25A, SPP1, CASP2, TXLNA, FOSL1

Down-regulated or lower (239):
ABCC4, ACOT13, ACSL1, ACSL3, ADAMTS3, AKR7A3, ALG13, ANKRD10, ANO3, ANXA3, APOD, AQP9, ARL8B, ARPP19, ARPP21, ASAH1, ASNS, ATF4, ATP2B1, ATP6V1C1, ATP6V1G1, AUH, BBOX1, BCL2A1, BET1,
BHLHE40, BPI, BTG1, C1QTNF3, CA12, CA2, CANX, CASK, CCL2, CCNB1IP1, CCNG2, CD164, CD40, CD46, CD55, CD86, CEACAM8, CHI3L1, CLC, CLEC2B, COL15A1, COL4A5, COMMD10, COXFA4L2, CPB1,
CREG1, CRYM, CSGALNACT1, CTBS, CTH, CXCL1, CXCL5, CXCL8, CXCL9, CYB5A, CYP1B1, CYP51A1, DAD1, DAZAP2, DCLK1, DDIT3, DDIT4, DEFA4, DEPTOR, DHCR7, DHRS3, DMXL2, DNAJA3, DNAJB9, DNAJC12,
DRAM1, EPHX2, EVI2A, FAM171A1, FCN1, FGF13, FGFR2, FKBP4, FTH1, GABRP, GALNT12, GALNT7, GDE1, GDF15, GHITM, GNPDA1, GPNMB, GPR37, GSDMB, GULP1, HBP1, HERPUD1, HLA-DQA1, HMGCR, HMGCS1,
HMOX1, HSPA6, HSPE1, HTATIP2, IDI1, IFI30, IFRD1, IL1R1, IMPA2, INSIG1, INSIG2, KDM3A, KIF20A, LAMP2, LDOC1, LEF1, LETMD1, LGR5, LHFPL2, LMO4, LRIG1, MAFB, MAGEB2, MAN1A1, MAP1LC3B,
MB, MBTPS1, ME1, MGAM, MGST3, MLPH, MME, MMP9, MS4A3, MSMO1, MXI1, NAMPT, NCK2, NEU1, NFIL3, NIT1, NMD3, NPC1, NPC2, NPL, NUCB2, NUDT9, NUPR1, OAT, OS9,
OSR2, PCLO, PCSK1, PDE10A, PDE2A, PDE8A, PFKM, PGK1, PLA2G2A, PLCB1, PLEKHA5, PLPP1, PLPP3, PRCP, PROM1, PSAP, PTER, RAB29, RABGGTB, RARRES1, RETREG1, RGCC, RGS10, RGS2, RNF130,
RSL24D1, S100A12, S100A8, S100P, SARAF, SAT1, SC5D, SCD, SCNN1A, SDCBP, SERP1, SH3BGRL, SHMT2, SLC16A6, SLC38A6, SLC39A14, SLC39A6, SLC3A2, SLC6A8, SLC7A11, SLC7A7, SLC7A8, SMPDL3A, SNAP23, SOD2,
SQLE, SQSTM1, SST, STK26, TBC1D4, TBL1X, TFF1, TFF3, TFPI, TGFBI, TMEM123, TMEM135, TMEM158, TMEM168, TMEM230, TMEM38B, TMPRSS3, TMSB15A, TNFAIP8, TNNT1, TOX3, TPD52L1, TPP1, TRIB3, TRPS1,
TSC22D1, TSC22D3, TTN, TXNL4A, UFC1, UFM1, UQCRC2, USP25, VCAM1, VEGFA, WIPI1, WTAP, ZFAND1, ZNF277
